Organism: Homo sapiens
Source: Enrichr library LINCS L1000 Chem Pert
Set type: genes differentially expressed after treatment with a drug or compound
Resource: https://clue.io/

Up-regulated or higher (44):
- AOX1 (aldehyde oxidase 1)
- AURKA (aurora kinase A)
- AZU1 (azurocidin 1)
- BEX1 (brain expressed X-linked 1)
- BZW2 (basic leucine zipper and W2 domains 2)
- CRYAB (crystallin alpha B)
- CSGALNACT1 (chondroitin sulfate N-acetylgalactosaminyltransferase 1)
- CST3 (cystatin C)
- CSTA (cystatin A)
- CTSL (cathepsin L)
- CYP1B1 (cytochrome P450 family 1 subfamily B member 1)
- DDX3Y (DEAD-box helicase 3 Y-linked)
- EGR1 (early growth response 1)
- ELANE (elastase, neutrophil expressed)
- EPAS1 (endothelial PAS domain protein 1)
- EPHX1 (epoxide hydrolase 1)
- FGG (fibrinogen gamma chain)
- GPM6A (glycoprotein M6A)
- GPM6B (glycoprotein M6B)
- HMGCS1 (3-hydroxy-3-methylglutaryl-CoA synthase 1)
- HSPB8 (heat shock protein family B (small) member 8)
- KIF14 (kinesin family member 14)
- KIF20A (kinesin family member 20A)
- KYNU (kynureninase)
- LDLR (low density lipoprotein receptor)
- LTF (lactotransferrin)
- MAN1C1 (mannosidase alpha class 1C member 1)
- MS4A3 (membrane spanning 4-domains A3)
- NRN1 (neuritin 1)
- NTS (neurotensin)
- PAPSS2 (3'-phosphoadenosine 5'-phosphosulfate synthase 2)
- PCOLCE2 (procollagen C-endopeptidase enhancer 2)
- PCSK1 (proprotein convertase subtilisin/kexin type 1)
- PSRC1 (proline and serine rich coiled-coil 1)
- PTTG1 (PTTG1 regulator of sister chromatid separation, securin)
- RUBCNL (rubicon like autophagy enhancer)
- SCGB1D2 (secretoglobin family 1D member 2)
- SCGB2A2 (secretoglobin family 2A member 2)
- SERPINA1 (serpin family A member 1)
- TENT5A (terminal nucleotidyltransferase 5A)
- TFPI (tissue factor pathway inhibitor)
- TIMP1 (TIMP metallopeptidase inhibitor 1)
- TMT1A (thiol methyltransferase 1A)
- ZBTB18 (zinc finger and BTB domain containing 18)

Down-regulated or lower (34):
- MDK (midkine)
- LYZ (lysozyme)
- SPON2 (spondin 2)
- ATP1B1 (ATPase Na+/K+ transporting subunit beta 1)
- CDKN1C (cyclin dependent kinase inhibitor 1C)
- TFPI2 (tissue factor pathway inhibitor 2)
- SULF1 (sulfatase 1)
- CXCL8 (C-X-C motif chemokine ligand 8)
- ISOC1 (isochorismatase domain containing 1)
- SOX4 (SRY-box transcription factor 4)
- ITGA6 (integrin subunit alpha 6)
- CDC42 (cell division cycle 42)
- UGT2B17 (UDP glucuronosyltransferase family 2 member B17)
- TOMM70 (translocase of outer mitochondrial membrane 70)
- MSH6 (mutS homolog 6)
- CLIC5 (CLIC family member 5)
- ELF3 (E74 like ETS transcription factor 3)
- MXRA5 (matrix remodeling associated 5)
- CDK1 (cyclin dependent kinase 1)
- CD52 (CD52 molecule)
- MFAP2 (microfibril associated protein 2)
- ZFP36L1 (ZFP36 like 1 zinc finger CCCH-type)
- HMGA2 (high mobility group AT-hook 2)
- EMP1 (epithelial membrane protein 1)
- CTSK (cathepsin K)
- SRC (SRC proto-oncogene, non-receptor tyrosine kinase)
- MBP (myelin basic protein)
- MACF1 (microtubule actin crosslinking factor 1)
- CLEC2B (C-type lectin domain family 2 member B)
- SST (somatostatin)
- PLAT (plasminogen activator, tissue type)
- PEG10 (paternally expressed 10)
- CD34 (CD34 molecule)
- EFNB2 (ephrin B2)

Gene list: LJP008 HT29 24H-LY2603618-10
